Organism: Homo sapiens
Source: Enrichr library LINCS L1000 Chem Pert
Set type: genes differentially expressed after treatment with a drug or compound
Resource: https://clue.io/

Up-regulated or higher (97):
GZMH CNTN5 AARS1 HSPA1A HDAC6 FUBP1 NVL CCR9 SMNDC1 CD47 SSTR4 GREM2 JPT2 RELB H2BC8 CXCR5 COPS8 DUSP22 MISP GABBR2 DDX31 EXT2 ARHGEF17 PROS1 GOLPH3L
F3 TCTA EBNA1BP2 CAV3 CSNK1A1 TP53 HTR3A DKK3 CAPN10 CA4 FERMT2 CASP10 AGK APOF TCERG1 ASF1B ESRP1 CEP164 CTNNAL1 CASP6 ADAM17 INHBE CCNA2 CNTN2 ATP2B3
EI24 EBP RAD50 ACTL8 GTF2H1 ASCL3 ADRA1D ALG12 ITGB5 TLCD3A FDFT1 SMC1A CAPN1 ITPR1 CEP43 EXD3 ZNF451 CAV1 APOBR BICD2 COPZ1 BTN3A2 CPNE6 BLCAP IGF2BP2
AMHR2 PRR14 COMMD8 CAV2 ATRAID FASTKD2 SLC25A46 CEBPD CTSL CCND2 NHLRC2 CALD1 HTR5A ACAA2 ABCC5 SLC39A8 TAX1BP1 TAF1A BHLHE40 RAC2 FOXN3 CACNA1G

Down-regulated or lower (140):
- ABCG1 (ATP binding cassette subfamily G member 1)
- ABHD2 (abhydrolase domain containing 2, acylglycerol lipase)
- ACOT13 (acyl-CoA thioesterase 13)
- ACTB (actin beta)
- ACTR5 (actin related protein 5)
- ADAM5 (ADAM metallopeptidase domain 5 (pseudogene))
- ADCY1 (adenylate cyclase 1)
- AGGF1 (angiogenic factor with G-patch and FHA domains 1)
- AKAP17A (A-kinase anchoring protein 17A)
- ALOX12 (arachidonate 12-lipoxygenase, 12S type)
- ALOX12B (arachidonate 12-lipoxygenase, 12R type)
- AMBRA1 (autophagy and beclin 1 regulator 1)
- AMD1 (adenosylmethionine decarboxylase 1)
- AMH (anti-Mullerian hormone)
- ANKLE2 (ankyrin repeat and LEM domain containing 2)
- ANKRD36BP2 (ankyrin repeat domain 36B pseudogene 2)
- ANO10 (anoctamin 10)
- ANXA11 (annexin A11)
- ANXA3 (annexin A3)
- APAF1 (apoptotic peptidase activating factor 1)
- APPBP2 (amyloid beta precursor protein binding protein 2)
- ARHGAP26 (Rho GTPase activating protein 26)
- ARHGDIB (Rho GDP dissociation inhibitor beta)
- ARL1 (ARF like GTPase 1)
- ARMC8 (armadillo repeat containing 8)
- ARSB (arylsulfatase B)
- ASB1 (ankyrin repeat and SOCS box containing 1)
- ASNS (asparagine synthetase (glutamine-hydrolyzing))
- ATP6V0A1 (ATPase H+ transporting V0 subunit a1)
- ATP6V1D (ATPase H+ transporting V1 subunit D)
- ATP8B4 (ATPase phospholipid transporting 8B4 (putative))
- B4GALT4 (beta-1,4-galactosyltransferase 4)
- BAD (BCL2 associated agonist of cell death)
- BCAR3 (BCAR3 adaptor protein, NSP family member)
- BCL6 (BCL6 transcription repressor)
- BTN3A1 (butyrophilin subfamily 3 member A1)
- CARMIL1 (capping protein regulator and myosin 1 linker 1)
- CASK (calcium/calmodulin dependent serine protein kinase)
- CD47 (CD47 molecule)
- CD84 (CD84 molecule)
- CD86 (CD86 molecule)
- CDC123 (cell division cycle 123)
- CDC14A (cell division cycle 14A)
- CDC16 (cell division cycle 16)
- CDH18 (cadherin 18)
- CDKL5 (cyclin dependent kinase like 5)
- CENPA (centromere protein A)
- CEP97 (centrosomal protein 97)
- CES3 (carboxylesterase 3)
- CHMP6 (charged multivesicular body protein 6)
- CHN2 (chimerin 2)
- CILP (cartilage intermediate layer protein)
- CLCNKB (chloride voltage-gated channel Kb)
- CLTA (clathrin light chain A)
- CNIH1 (cornichon family member 1)
- CNOT4 (CCR4-NOT transcription complex subunit 4)
- COL4A6 (collagen type IV alpha 6 chain)
- COL5A1 (collagen type V alpha 1 chain)
- CPNE3 (copine 3)
- CROCC (ciliary rootlet coiled-coil, rootletin)
- CYP2D6 (cytochrome P450 family 2 subfamily D member 6 (gene/pseudogene))
- DAXX (death domain associated protein)
- DBN1 (drebrin 1)
- DCAKD (dephospho-CoA kinase domain containing)
- DEGS1 (delta 4-desaturase, sphingolipid 1)
- DFFB (DNA fragmentation factor subunit beta)
- DIO2 (iodothyronine deiodinase 2)
- DLEC1 (DLEC1 cilia and flagella associated protein)
- DLX4 (distal-less homeobox 4)
- DTNB (dystrobrevin beta)
- DUSP3 (dual specificity phosphatase 3)
- EED (embryonic ectoderm development)
- EIF4EBP1 (eukaryotic translation initiation factor 4E binding protein 1)
- ELMO1 (engulfment and cell motility 1)
- EXOC2 (exocyst complex component 2)
- EXOSC5 (exosome component 5)
- FAM215A (family with sequence similarity 215 member A)
- FGF18 (fibroblast growth factor 18)
- FKBP15 (FKBP prolyl isomerase family member 15)
- FLJ11292
- FNBP1 (formin binding protein 1)
- FOLH1 (folate hydrolase 1)
- FRAT2 (FRAT regulator of Wnt signaling pathway 2)
- FUBP1 (far upstream element binding protein 1)
- FXYD3 (FXYD domain containing ion transport regulator 3)
- GABPB1 (GA binding protein transcription factor subunit beta 1)
- GABRG2 (gamma-aminobutyric acid type A receptor subunit gamma2)
- GAP43 (growth associated protein 43)
- GAS7 (growth arrest specific 7)
- GDF2 (growth differentiation factor 2)
- GFI1B (growth factor independent 1B transcriptional repressor)
- GGTLC2 (gamma-glutamyltransferase light chain 2)
- GMIP (GEM interacting protein)
- GML (glycosylphosphatidylinositol anchored molecule like)
- GMNN (geminin DNA replication inhibitor)
- GNAS (GNAS complex locus)
- GORASP2 (golgi reassembly stacking protein 2)
- GPATCH3 (G-patch domain containing 3)
- GPLD1 (glycosylphosphatidylinositol specific phospholipase D1)
- GPM6A (glycoprotein M6A)
- GPR25 (G protein-coupled receptor 25)
- GPX7 (glutathione peroxidase 7)
- GRIN2C (glutamate ionotropic receptor NMDA type subunit 2C)
- GRK3 (G protein-coupled receptor kinase 3)
- GTF2A1 (general transcription factor IIA subunit 1)
- GUCA2B (guanylate cyclase activator 2B)
- GUCY1A2 (guanylate cyclase 1 soluble subunit alpha 2)
- H2AC8 (H2A clustered histone 8)
- H2AZ2 (H2A.Z variant histone 2)
- H2BC5 (H2B clustered histone 5)
- H3-3B (H3.3 histone B)
- HROB (homologous recombination factor with OB-fold)
- IL16 (interleukin 16)
- LAGE3 (L antigen family member 3)
- MAB21L4 (mab-21 like 4)
- MAPK13 (mitogen-activated protein kinase 13)
- MYL9 (myosin light chain 9)
- NENF (neudesin neurotrophic factor)
- NOP14-AS1 (NOP14 antisense RNA 1)
- NTRK2 (neurotrophic receptor tyrosine kinase 2)
- OXCT1 (3-oxoacid CoA-transferase 1)
- PEX11A (peroxisomal biogenesis factor 11 alpha)
- PKIG (cAMP-dependent protein kinase inhibitor gamma)
- PSME2 (proteasome activator subunit 2)
- PTPRC (protein tyrosine phosphatase receptor type C)
- REX1BD (required for excision 1-B domain containing)
- RPN1 (ribophorin I)
- SACK1E (scaffolding CK1 anchoring protein E)
- SATB1 (SATB homeobox 1)
- SNCA (synuclein alpha)
- STAT5B (signal transducer and activator of transcription 5B)
- TEDC2 (tubulin epsilon and delta complex 2)
- TFDP1 (transcription factor Dp-1)
- TIMM17B (translocase of inner mitochondrial membrane 17B)
- TOR1A (torsin family 1 member A)
- TRAM2 (translocation associated membrane protein 2)
- TRAPPC14 (trafficking protein particle complex subunit 14)
- WASF3 (WASP family member 3)
- YRDC (yrdC N6-threonylcarbamoyltransferase domain containing)
- ZC2HC1C (zinc finger C2HC-type containing 1C)

Set: CPC006 MCF7 24H-BRD-K12184916-0.63
